Gene set: BRD-K99502566_-666_MCF7_24.0_h_10.0_um
Species: Homo sapiens
Database: Harmonizome dataset LINCS L1000 CMAP Signatures of Differentially Expressed Genes for Small Molecules
Set type: small molecule perturbation
Association: gene-small molecule associations by differential expression of gene following small molecule perturbation
Measurement: gene expression by L1000 assay

Increased expression (87):
- VLDLR (very low density lipoprotein receptor)
- DDIT4 (DNA damage inducible transcript 4)
- FAXDC2 (fatty acid hydroxylase domain containing 2)
- GLRX (glutaredoxin)
- IFI27 (interferon alpha inducible protein 27)
- SERPINE2 (serpin family E member 2)
- MDK (midkine)
- TRD (T cell receptor delta locus)
- CEACAM1 (CEA cell adhesion molecule 1)
- SCPEP1 (serine carboxypeptidase 1)
- CEACAM6 (CEA cell adhesion molecule 6)
- SFRP4 (secreted frizzled related protein 4)
- SAT1 (spermidine/spermine N1-acetyltransferase 1)
- HMOX1 (heme oxygenase 1)
- ROBO1 (roundabout guidance receptor 1)
- KIF5C (kinesin family member 5C)
- APOD (apolipoprotein D)
- INSIG1 (insulin induced gene 1)
- PLXNC1 (plexin C1)
- CXCL14 (C-X-C motif chemokine ligand 14)
- PDGFRA (platelet derived growth factor receptor alpha)
- MSX1 (msh homeobox 1)
- FOXO4 (forkhead box O4)
- PLAAT3 (phospholipase A and acyltransferase 3)
- IGF2BP3 (insulin like growth factor 2 mRNA binding protein 3)
- C3 (complement C3)
- IER3 (immediate early response 3)
- PLCB1 (phospholipase C beta 1)
- PLA2G2A (phospholipase A2 group IIA)
- HEY1 (hes related family bHLH transcription factor with YRPW motif 1)
- FADS1 (fatty acid desaturase 1)
- FBLN1 (fibulin 1)
- KRT19 (keratin 19)
- SYT1 (synaptotagmin 1)
- PYGL (glycogen phosphorylase L)
- CORO1A (coronin 1A)
- SERPINF1 (serpin family F member 1)
- VTCN1 (V-set domain containing T cell activation inhibitor 1)
- FN1 (fibronectin 1)
- SYNGR3 (synaptogyrin 3)
- TFPI (tissue factor pathway inhibitor)
- MYH11 (myosin heavy chain 11)
- ASRGL1 (asparaginase and isoaspartyl peptidase 1)
- IFI16 (interferon gamma inducible protein 16)
- IGFBP6 (insulin like growth factor binding protein 6)
- RND3 (Rho family GTPase 3)
- PLIN2 (perilipin 2)
- TIMM17B (translocase of inner mitochondrial membrane 17B)
- SCGB2A1 (secretoglobin family 2A member 1)
- SCGB1D2 (secretoglobin family 1D member 2)
- IKZF1 (IKAROS family zinc finger 1)
- GALNT6 (polypeptide N-acetylgalactosaminyltransferase 6)
- UBE2L6 (ubiquitin conjugating enzyme E2 L6)
- ASPH (aspartate beta-hydroxylase)
- CDH3 (cadherin 3)
- 1060P11.3
- GULP1 (GULP PTB domain containing engulfment adaptor 1)
- DUSP4 (dual specificity phosphatase 4)
- ALDOC (aldolase, fructose-bisphosphate C)
- PERP (p53 apoptosis effector related to PMP22)
- RTN1 (reticulon 1)
- UCHL1 (ubiquitin C-terminal hydrolase L1)
- LRRC17 (leucine rich repeat containing 17)
- CES1 (carboxylesterase 1)
- MMD (monocyte to macrophage differentiation associated)
- CDKN1A (cyclin dependent kinase inhibitor 1A)
- DCN (decorin)
- OLFM4 (olfactomedin 4)
- RNASE1 (ribonuclease A family member 1, pancreatic)
- LAMB1 (laminin subunit beta 1)
- CFD (complement factor D)
- SLC11A2 (solute carrier family 11 member 2)
- XIST (X inactive specific transcript)
- SNAI2 (snail family transcriptional repressor 2)
- AKAP12 (A-kinase anchoring protein 12)
- TRIM2 (tripartite motif containing 2)
- RARRES1 (retinoic acid receptor responder 1)
- VIM (vimentin)
- STC1 (stanniocalcin 1)
- MLLT11 (MLLT11 transcription factor 7 cofactor)
- QPRT (quinolinate phosphoribosyltransferase)
- CSTA (cystatin A)
- PROM1 (prominin 1)
- IFITM1 (interferon induced transmembrane protein 1)
- LGALS1 (galectin 1)
- FGF13 (fibroblast growth factor 13)
- LEF1 (lymphoid enhancer binding factor 1)

Decreased expression (16):
ADI1, ATAD2, ATF5, CA2, ENPP2, FABP5, GRWD1, HAT1, ICAM3, IFRD2, LIG1, POLE3, POSTN, PPIF, SHCBP1, SRM
